Organism: Homo sapiens
Source: Enrichr library LINCS L1000 Chem Pert
Set type: genes differentially expressed after treatment with a drug or compound
Resource: https://clue.io/

Up-regulated or higher (120):
- COL4A3 (collagen type IV alpha 3 chain)
- ZXDB (zinc finger X-linked duplicated B)
- JUN (Jun proto-oncogene, AP-1 transcription factor subunit)
- NOTCH1 (notch receptor 1)
- ADM (adrenomedullin)
- CXCL9 (C-X-C motif chemokine ligand 9)
- PLCE1 (phospholipase C epsilon 1)
- UCP3 (uncoupling protein 3)
- DSG2 (desmoglein 2)
- RETREG2 (reticulophagy regulator family member 2)
- TAOK2 (TAO kinase 2)
- KAT8 (lysine acetyltransferase 8)
- CRHR1 (corticotropin releasing hormone receptor 1)
- KCNJ5 (potassium inwardly rectifying channel subfamily J member 5)
- C11orf71 (chromosome 11 open reading frame 71)
- CYP2W1 (cytochrome P450 family 2 subfamily W member 1)
- DNMT3L (DNA methyltransferase 3 like)
- RASGRP2 (RAS guanyl releasing protein 2)
- ATP2B2 (ATPase plasma membrane Ca2+ transporting 2)
- INF2 (inverted formin 2)
- ADRA2A (adrenoceptor alpha 2A)
- ERLIN1 (ER lipid raft associated 1)
- ASRGL1 (asparaginase and isoaspartyl peptidase 1)
- ALMS1 (ALMS1 centrosome and basal body associated protein)
- CAT (catalase)
- UBQLN2 (ubiquilin 2)
- OGFOD1 (2-oxoglutarate and iron dependent oxygenase domain containing 1)
- INPP5D (inositol polyphosphate-5-phosphatase D)
- NSUN6 (NOP2/Sun RNA methyltransferase 6)
- ITGB3 (integrin subunit beta 3)
- GPR75 (G protein-coupled receptor 75)
- CDC14B (cell division cycle 14B)
- ZWINT (ZW10 interacting kinetochore protein)
- CEP68 (centrosomal protein 68)
- TRIM13 (tripartite motif containing 13)
- ADRA2B (adrenoceptor alpha 2B)
- CCDC59 (coiled-coil domain containing 59)
- CLCNKB (chloride voltage-gated channel Kb)
- ARID5A (AT-rich interaction domain 5A)
- UNC93B1 (unc-93B1 regulator of TLR signaling)
- DCAF10 (DDB1 and CUL4 associated factor 10)
- NBR1 (NBR1 autophagy cargo receptor)
- CLU (clusterin)
- HLTF (helicase like transcription factor)
- CCDC22 (CCC complex scaffolding subunit CCDC22)
- ADGRL4 (adhesion G protein-coupled receptor L4)
- ZNF783 (zinc finger protein 783)
- PCGF2 (polycomb group ring finger 2)
- DNAI2 (dynein axonemal intermediate chain 2)
- KIF15 (kinesin family member 15)
- ADAMTS8 (ADAM metallopeptidase with thrombospondin type 1 motif 8)
- HLA-DRA (major histocompatibility complex, class II, DR alpha)
- HSD17B11 (hydroxysteroid 17-beta dehydrogenase 11)
- ZNF407 (zinc finger protein 407)
- CCNC (cyclin C)
- ING1 (inhibitor of growth family member 1)
- ZNHIT2 (zinc finger HIT-type containing 2)
- CYP3A43 (cytochrome P450 family 3 subfamily A member 43)
- ENSA (endosulfine alpha)
- CHD8 (chromodomain helicase DNA binding protein 8)
- CEP72 (centrosomal protein 72)
- NPHS1 (NPHS1 adhesion molecule, nephrin)
- CDHR1 (cadherin related family member 1)
- ZXDC (ZXD family zinc finger C)
- TCERG1 (transcription elongation regulator 1)
- ZNHIT6 (zinc finger HIT-type containing 6)
- CASP1 (caspase 1)
- FAM149B1 (family with sequence similarity 149 member B1)
- HRC (histidine rich calcium binding protein)
- PTPN22 (protein tyrosine phosphatase non-receptor type 22)
- APMAP (adipocyte plasma membrane associated protein)
- MIR9-1HG (MIR9-1 host gene)
- NCR3 (natural cytotoxicity triggering receptor 3)
- SNCA (synuclein alpha)
- FBXL12 (F-box and leucine rich repeat protein 12)
- ADH5 (alcohol dehydrogenase 5 (class III), chi polypeptide)
- GAPDH (glyceraldehyde-3-phosphate dehydrogenase)
- CDK5R1 (cyclin dependent kinase 5 regulatory subunit 1)
- ESR1 (estrogen receptor 1)
- KIF5C (kinesin family member 5C)
- HEBP1 (heme binding protein 1)
- ABCC6 (ATP binding cassette subfamily C member 6)
- NOLC1 (nucleolar and coiled-body phosphoprotein 1)
- AAMDC (adipogenesis associated Mth938 domain containing)
- EDA (ectodysplasin A)
- ITCH (itchy E3 ubiquitin protein ligase)
- GAA (alpha glucosidase)
- CORIN (corin, serine peptidase)
- RHOA (ras homolog family member A)
- MIA2 (MIA SH3 domain ER export factor 2)
- DNAJB4 (DnaJ heat shock protein family (Hsp40) member B4)
- HLF (HLF transcription factor, PAR bZIP family member)
- LAMP2 (lysosome associated membrane protein 2)
- PPFIBP2 (PPFIB scaffold protein 2)
- STX1A (syntaxin 1A)
- SMC3 (structural maintenance of chromosomes 3)
- ZNF79 (zinc finger protein 79)
- DPYSL4 (dihydropyrimidinase like 4)
- ZNHIT3 (zinc finger HIT-type containing 3)
- CROCC (ciliary rootlet coiled-coil, rootletin)
- SHTN1 (shootin 1)
- GFAP (glial fibrillary acidic protein)
- KRTAP9-9 (keratin associated protein 9-9)
- ATOSB (atos homolog B)
- GRID2 (glutamate ionotropic receptor delta type subunit 2)
- DYNLT1 (dynein light chain Tctex-type 1)
- GNS (glucosamine (N-acetyl)-6-sulfatase)
- APEH (acylaminoacyl-peptide hydrolase)
- CAD (carbamoyl-phosphate synthetase 2, aspartate transcarbamylase, and dihydroorotase)
- ITGA8 (integrin subunit alpha 8)
- BCLAF1 (BCL2 associated transcription factor 1)
- COL1A1 (collagen type I alpha 1 chain)
- GHITM (growth hormone inducible transmembrane protein)
- CAPN10 (calpain 10)
- ITGB2 (integrin subunit beta 2)
- NXT2 (nuclear transport factor 2 like export factor 2)
- ZWILCH (zwilch kinetochore protein)
- CAV1 (caveolin 1)
- ABCD3 (ATP binding cassette subfamily D member 3)
- HAUS5 (HAUS augmin like complex subunit 5)

Down-regulated or lower (67):
ABCF1, ADCK2, AFF1, AIMP2, ALDH6A1, ANKRD2, API5, ART3, ATF4, ATXN7L1, BAIAP3, CACNB2, CALCRL, CAMK2B, CASP6, CCT5, CENPC, CHMP6, COL2A1, CRISP3, CS, EED, ELF4, EML3, ETHE1,
EVA1B, FNTB, GPRC5B, GRB10, HCG4B, HLA-DMA, HMGN4, HNRNPL, HS3ST1, IFRD2, IFT122, INPP1, KIAA0753, KIT, MBNL1, MISP, NUBP2, PGAM1, POLG2, POLR1HASP, QTGAL, RFC5, RFX5, RPL39L, RUVBL1,
SINHCAF, SKIC2, SLC25A14, TEX41, TJP1, TLE1, TRIB1, UBE2L6, ZMYM2, ZNF839, ZNF84, ZNF862, ZNF93, ZNRF4, ZP2, ZZEF1, ZZZ3

Gene list: CPC006 HCT116 6H-imd 0354-10.0
